Rosiglitazone_NCI-H2347
Homo sapiens, Harmonizome dataset Tahoe Therapeutics Tahoe 100M Perturbation Atlas

Rosiglitazone perturbation in NCI-H2347 cell line (Tahoe Therapeutics)

Set type: drug perturbation
Association: gene-drug perturbation associations by differential expression of gene following drug perturbation
Measurement: gene expression by RNA-seq

Increased expression (100):
- HSP90B1 (heat shock protein 90 beta family member 1)
- HSPA5 (heat shock protein family A (Hsp70) member 5)
- HSP90AB1 (heat shock protein 90 alpha family class B member 1)
- NPM1 (nucleophosmin 1)
- HSP90AA1 (heat shock protein 90 alpha family class A member 1)
- FN1 (fibronectin 1)
- ASPH (aspartate beta-hydroxylase)
- NAMPT (nicotinamide phosphoribosyltransferase)
- CALM2 (calmodulin 2)
- CTNNB1 (catenin beta 1)
- HMGB2 (high mobility group box 2)
- TOP2A (DNA topoisomerase II alpha)
- SQSTM1 (sequestosome 1)
- HNRNPA2B1 (heterogeneous nuclear ribonucleoprotein A2/B1)
- LAMC2 (laminin subunit gamma 2)
- HNRNPA1 (heterogeneous nuclear ribonucleoprotein A1)
- MAL2 (mal, T cell differentiation protein 2)
- MYL6 (myosin light chain 6)
- RAD21 (RAD21 cohesin complex component)
- BZW1 (basic leucine zipper and W2 domains 1)
- FAM13A (family with sequence similarity 13 member A)
- HSPA8 (heat shock protein family A (Hsp70) member 8)
- NAP1L1 (nucleosome assembly protein 1 like 1)
- FXR1 (FMR1 autosomal homolog 1)
- TFG (trafficking from ER to golgi regulator)
- ANXA1 (annexin A1)
- RPL11 (ribosomal protein L11)
- RACK1 (receptor for activated C kinase 1)
- RPS3 (ribosomal protein S3)
- MATR3 (matrin 3)
- KDM3A (lysine demethylase 3A)
- HSPD1 (heat shock protein family D (Hsp60) member 1)
- TAF1D (TATA-box binding protein associated factor, RNA polymerase I subunit D)
- ANXA5 (annexin A5)
- MSMO1 (methylsterol monooxygenase 1)
- PJA2 (praja ring finger ubiquitin ligase 2)
- DHX9 (DExH-box helicase 9)
- DNAJC5 (DnaJ heat shock protein family (Hsp40) member C5)
- HIF1A (hypoxia inducible factor 1 subunit alpha)
- ATP1B1 (ATPase Na+/K+ transporting subunit beta 1)
- BHLHE40 (basic helix-loop-helix family member e40)
- SMC4 (structural maintenance of chromosomes 4)
- RPL14 (ribosomal protein L14)
- CCNL1 (cyclin L1)
- RPLP0 (ribosomal protein lateral stalk subunit P0)
- FNDC3B (fibronectin type III domain containing 3B)
- ENO1 (enolase 1)
- UBA6 (ubiquitin like modifier activating enzyme 6)
- CENPF (centromere protein F)
- HNRNPDL (heterogeneous nuclear ribonucleoprotein D like)
- MARCHF6 (membrane associated ring-CH-type finger 6)
- ANXA2 (annexin A2)
- HNRNPH1 (heterogeneous nuclear ribonucleoprotein H1)
- LAMB3 (laminin subunit beta 3)
- FAM162A (family with sequence similarity 162 member A)
- SET (SET nuclear proto-oncogene)
- TSC22D2 (TSC22 domain family member 2)
- ITGB1 (integrin subunit beta 1)
- RYBP (RING1 and YY1 binding protein)
- SPAG9 (sperm associated antigen 9)
- DYRK1A (dual specificity tyrosine phosphorylation regulated kinase 1A)
- NCKAP1 (NCK associated protein 1)
- USP3 (ubiquitin specific peptidase 3)
- DDIT4 (DNA damage inducible transcript 4)
- YBX1 (Y-box binding protein 1)
- TNIP1 (TNFAIP3 interacting protein 1)
- RPL7 (ribosomal protein L7)
- DCBLD2 (discoidin, CUB and LCCL domain containing 2)
- DHX15 (DEAH-box helicase 15)
- QKI (QKI, KH domain containing RNA binding)
- ELL2 (elongation factor for RNA polymerase II 2)
- ERO1A (endoplasmic reticulum oxidoreductase 1 alpha)
- LDHA (lactate dehydrogenase A)
- NUP58 (nucleoporin 58)
- YWHAE (tyrosine 3-monooxygenase/tryptophan 5-monooxygenase activation protein epsilon)
- SPTBN1 (spectrin beta, non-erythrocytic 1)
- ATP13A3 (ATPase 13A3)
- SMG7 (SMG7 nonsense mediated mRNA decay factor)
- SEPTIN7 (septin 7)
- TBL1XR1 (TBL1X/Y related 1)
- ZNF292 (zinc finger protein 292)
- MSN (moesin)
- EIF3E (eukaryotic translation initiation factor 3 subunit E)
- PAPOLA (poly(A) polymerase alpha)
- RAD23B (RAD23 nucleotide excision repair protein B)
- SUCO (SUN domain containing ossification factor)
- LUC7L3 (LUC7 like 3 pre-mRNA splicing factor)
- GARS1 (glycyl-tRNA synthetase 1)
- RLF (RLF zinc finger)
- RNF145 (ring finger protein 145)
- DDX5 (DEAD-box helicase 5)
- DDX3X (DEAD-box helicase 3 X-linked)
- PEG10 (paternally expressed 10)
- CDC73 (cell division cycle 73)
- AREG (amphiregulin)
- EEF2 (eukaryotic translation elongation factor 2)
- RPS12 (ribosomal protein S12)
- RPS2 (ribosomal protein S2)
- NFKBIA (NFKB inhibitor alpha)
- SERINC1 (serine incorporator 1)

Decreased expression (100):
- TMSB10 (thymosin beta 10)
- LPP (LIM domain containing preferred translocation partner in lipoma)
- ACTG1 (actin gamma 1)
- LIMCH1 (LIM and calponin homology domains 1)
- GAPDH (glyceraldehyde-3-phosphate dehydrogenase)
- FTL (ferritin light chain)
- SAMD4A (sterile alpha motif domain containing 4A)
- ITGA2 (integrin subunit alpha 2)
- FBXO32 (F-box protein 32)
- EXT1 (exostosin glycosyltransferase 1)
- EFNA5 (ephrin A5)
- IGFBP3 (insulin like growth factor binding protein 3)
- SOX4 (SRY-box transcription factor 4)
- PTMA (prothymosin alpha)
- IFI27 (interferon alpha inducible protein 27)
- ZSWIM6 (zinc finger SWIM-type containing 6)
- RPL35A (ribosomal protein L35a)
- ERBIN (erbb2 interacting protein)
- TMEM165 (transmembrane protein 165)
- P4HA1 (prolyl 4-hydroxylase subunit alpha 1)
- IFI6 (interferon alpha inducible protein 6)
- ZBTB20 (zinc finger and BTB domain containing 20)
- HLA-B (major histocompatibility complex, class I, B)
- ARID4B (AT-rich interaction domain 4B)
- ISG15 (ISG15 ubiquitin like modifier)
- RBM47 (RNA binding motif protein 47)
- MYO1E (myosin IE)
- WSB1 (WD repeat and SOCS box containing 1)
- IFITM1 (interferon induced transmembrane protein 1)
- MAP3K13 (mitogen-activated protein kinase kinase kinase 13)
- MX2 (MX dynamin like GTPase 2)
- TANC2 (tetratricopeptide repeat, ankyrin repeat and coiled-coil containing 2)
- SMURF1 (SMAD specific E3 ubiquitin protein ligase 1)
- UBE2H (ubiquitin conjugating enzyme E2 H)
- ENO2 (enolase 2)
- LMO7 (LIM domain 7)
- RNF213 (ring finger protein 213)
- KMT2C (lysine methyltransferase 2C)
- ARHGEF3 (Rho guanine nucleotide exchange factor 3)
- MDK (midkine)
- AKAP13 (A-kinase anchoring protein 13)
- ATXN1 (ataxin 1)
- FBXO34 (F-box protein 34)
- HLA-A (major histocompatibility complex, class I, A)
- FAM3C (FAM3 metabolism regulating signaling molecule C)
- HSPB1 (heat shock protein family B (small) member 1)
- SH3KBP1 (SH3 domain containing kinase binding protein 1)
- RPL8 (ribosomal protein L8)
- WASF2 (WASP family member 2)
- BMPR2 (bone morphogenetic protein receptor type 2)
- IFITM3 (interferon induced transmembrane protein 3)
- FTH1 (ferritin heavy chain 1)
- VEGFA (vascular endothelial growth factor A)
- FNIP1 (folliculin interacting protein 1)
- S100A9 (S100 calcium binding protein A9)
- ETV6 (ETS variant transcription factor 6)
- ITCH (itchy E3 ubiquitin protein ligase)
- GOLGB1 (golgin B1)
- NF1 (neurofibromin 1)
- TPM4 (tropomyosin 4)
- RCOR1 (REST corepressor 1)
- ARHGAP20 (Rho GTPase activating protein 20)
- AGAP1 (ArfGAP with GTPase domain, ankyrin repeat and PH domain 1)
- F3 (coagulation factor III, tissue factor)
- RAB11FIP1 (RAB11 family interacting protein 1)
- MAML2 (mastermind like transcriptional coactivator 2)
- PTK2 (protein tyrosine kinase 2)
- MICAL3 (microtubule associated monooxygenase, calponin and LIM domain containing 3)
- RERE (arginine-glutamic acid dipeptide repeats)
- PATJ (PATJ crumbs cell polarity complex component)
- AFF1 (ALF transcription elongation factor 1)
- JUP (junction plakoglobin)
- IFI16 (interferon gamma inducible protein 16)
- VCL (vinculin)
- ARIH1 (ariadne RBR E3 ubiquitin protein ligase 1)
- ANKRD17 (ankyrin repeat domain 17)
- ASH1L (ASH1 like histone lysine methyltransferase)
- PGBD5 (piggyBac transposable element derived 5)
- OCLN (occludin)
- MX1 (MX dynamin like GTPase 1)
- FBXL20 (F-box and leucine rich repeat protein 20)
- BASP1 (brain abundant membrane attached signal protein 1)
- KDM2A (lysine demethylase 2A)
- MAP1B (microtubule associated protein 1B)
- P4HB (prolyl 4-hydroxylase subunit beta)
- SVIL (supervillin)
- ATP11A (ATPase phospholipid transporting 11A)
- POTEF (POTE ankyrin domain family member F)
- TIMP2 (TIMP metallopeptidase inhibitor 2)
- RPS23 (ribosomal protein S23)
- CTNND1 (catenin delta 1)
- RPS29 (ribosomal protein S29)
- RAI14 (retinoic acid induced 14)
- UBAP1 (ubiquitin associated protein 1)
- AP3B1 (adaptor related protein complex 3 subunit beta 1)
- MAP4 (microtubule associated protein 4)
- EGFR (epidermal growth factor receptor)
- DDX60L (DExD/H-box 60 like)
- ZFP36L1 (ZFP36 like 1 zinc finger CCCH-type)
- OSMR (oncostatin M receptor)
